Gene list: Physical Modulates Phenotype Inhibits GSE150620 2
Species: Mus musculus
Database: Enrichr library RNAseq Automatic GEO Signatures Mouse
Study: GSE150620
Set type: genes differentially expressed between conditions of a GEO RNA-seq study

Up-regulated or higher (250):
Lsr Boc Tead1 Myo18a Haus4 Hspa2 Zfand2b Thap4 Gabbr1 Unc93a Reep3 Fmo5 Zfp101 Acsm5 Cyb561 Bhlhe41 Etl4 Stim1 Parp4 Ydjc Pdcl3 Ccdc9 Irx5 Hccs Macrod2
Gm14399 Bcl9 Dlg2 Rora Rhoj Cadm1 Gm7334 Cers1 Gm18294 Sgms1 Zfp422 Gpr37 Eml3 Zmym5 Cpt1a Auts2 Smurf1 Ralgds Mapda Tmem161b Dclre1a Papss2 Plet1 Yipf2 Sh2d4a
Rab5b Cul5 Myo1e Cdh1 Nckipsd Sox6 Wnt4 3110009E18Rik Map3k13 Kctd4 Rhod Kansl1 Fermt1 Hlf Gatd1 Lbhd1 Slc6a6 Mafk Cyp7b1 Nos1 Clca3a2 Ssbp2 Gm28551 Lrrc75b Cacna2d1
Tbc1d25 Tctn1 Rab3d Zfp747 Gm10073 Nfkbia Foxo3 Gata3 Ehf Tspyl2 Ccser1 Vps13b Tob2 Ogg1 Atxn1 Terf2 Vps26c Atp2b4 Gtpbp3 Inka2 Fam241b Fcgbp Retreg1 Fbxo32 Zfp661
Galnt10 Stx8 Rbl2 Asb18 Tbc1d32 Sobp Ncam2 Rnf208 Ddx51 Cfap54 Stn1 Mup19 Cblc Rxra Icam2 Klhl12 Zfp874b Ubxn2a Hdac5 Tgfb2 Plekhg3 Irx3 Tspan8 Ahnak Pex2
Slco2b1 Eci2 Fam114a2 Nfe2l1 Zfp444 Sema5a Txnip Eipr1 Samd8 Polb Cebpd Nkrf Arhgef16 Plxnb1 Ano10 Napa Nhsl1 Il17re Ackr3 Lrrc58 9330159F19Rik Celsr2 Rlf Dll1 Ercc2
Mfsd11 Tfap2a Cdh13 Setd1a Dcaf6 Wnk4 Vps13d Dtnbp1 Frmd6 Wdr59 Lama3 Gm12944 Scube3 Uprt Cyb5rl Ptpn21 Vwa7 Traf3ip2 Bnipl Phf12 Clec3b Tmem178b Pfkfb1 Khdrbs3 Mettl22
C1qtnf1 Map2 Pcdh9 Ace Stard10 Pdlim3 Igf2r P3h2 Scamp2 Pdxdc1 Arrdc3 C2cd2 Rgma Fxyd3 Ubxn7 Atp1a1 Klhl23 Nipal2 Sgk1 Slc16a2 Mfn1 Kcnma1 Gm15481 Cep170b Syt15
Tpm3-rs7 Rasd2 Msi2 Wdr48 Selp Vamp5 Nxt2 Chi3l1 Sec24a Slc15a1 Fndc10 Id2 Gm28906 Ube2l6 Zfp113 Rnf43 Ppm1l Daam1 Ino80b Usp20 Cdh3 Fndc1 Zfp703 Dnaja3 Mpz
Dst Gm20716 Tmem184a Kdf1 Exd1 Ppargc1b Rab12 Pard6g Or51ab3 Nudcd3 4930523C07Rik Pde4b Sik1 Fam174a Cited2 Tmprss11g Sdc4 Ptp4a3 Schip1 Dsg2 4833420G17Rik Cep85l Ly6m Shroom3 Cadm2

Down-regulated or lower (250):
5730480H06Rik 9130401M01Rik Aacs Aatf Abhd17c Acaca Acly Acss2 Actl6a Adissp Agpat2 Akap5 Aldh5a1 Alms1-ps2 Arhgef18 Arhgef2 Asb8 Aspa Atg16l2 Atp5mc3 Atp5mg Atp6ap1 AU019823 Azin1 B3glct
B9d1 BC037034 BC048546 Bmyc Brox Bud13 Cald1 Casd1 Ccdc126 Ccdc134 Cct2 Cdc42 Cdkn2b Cdo1 Cenpt Cep126 Churc1 Cks1b Coasy Comt Copg1 Cops9 Cox10 Cox6a1 Cox8a
Cstf3 Ctsc Ctsd Cxcr2 Cyb5b Dalrd3 Dbi Dgat2 Dhrs7 Dnaaf9 Dnaja1 Dpy19l4 Dut Eif2s1 Eif4e3 Ell Elovl5 Elovl6 Elp6 Eno1 Entr1 Epb41l2 Ercc6 Erh Eri1
Ewsr1 Exosc6 Fam111a Fasn Fbxl14 Fdxr Fgfr1op2 Fgr Flacc1 Foxred1 G6pdx Galnt6 Gja1 Gm16459 GM20388 Gnb1 Gpd1 Gpd2 Gstm2 Gys2 H2ac18 H2az1 H2bc4 Hadh Hat1
Hcfc1r1 Heatr3 Hnrnph2 Hnrnph3 Hoxd11 Hspa8 Ighm Il17ra Incenp Ino80c Insig1 Ints13 Iws1 Kif21b Lactb2 Lair1 Lamc3 LHFP Lin52 Lrrc59 Lypla1 Lyz2 Map6 Milr1 Mix23
Mknk2 Mpc2 Mrap Mrpl13 Mrpl39 Ms4a6b Ms4a7 Mtfp1 Mthfd2 Naa16 Nars1 Ndufa5 Ndufb3 Ndufb6 Nol6 Nsdhl Nt5c3b Nudt7 Obsl1 Olfm1 Osbpl8 Oscp1 Pabpn1 Parp1 Pcx
Pdha1 Pdhb Pdhx Pgd Pigl Pih1d2 Plod2 Pmvk Pnpla3 Rbp4 Polr2g Pomt1 Pop5 Pou1f1 Ppic Prep Prr11 Psg23 Psmc3ip Psmc6 Psph Ptger3 Ptges Pth1r Ptpn7
Pygl Rab21 Rab31 Rabggtb Rad52 Ran Ret Rfc2 Rhog Rnf7 Rnf8 RP23-220F20.2 Rpe Rpl27 Rpl9 Rps23 Rps27a Rps27l Sash3 Scarb1 Scd1 Scd2 Scoc Sdhaf1 Sdhd
Sec61a2 Serpinh1 Sf3b5 Sgta Slc20a1 Slc25a1 Slc25a19 Slc2a5 Slx1b Smc6 Sned1 Snn Spn Srsf2 Stard3 Suv39h2 Synb Taf11 Me1 Tgtp2 Thrsp Tkt Tle1 Tln1 Tm7sf3
Tmed9 Tmem192 Tmem201 Tmsb10b Trim5 Trnt1 Tspan14 Tspan17 Tuba1a Tuba1b Txndc11 U2af2 Ubn1 Uqcrc2 Vav1 Vrk1 Vrk3 Xlr Ykt6 Ywhag Zc3h4 Zfp408 Zfp697 Zfpm2 Zwilch
